# Folic acid_Panc 03.27

Organism: Homo sapiens
Source: Harmonizome dataset Tahoe Therapeutics Tahoe 100M Perturbation Atlas
Set type: drug perturbation
Association: gene-drug perturbation associations by differential expression of gene following drug perturbation
Measurement: gene expression by RNA-seq

Folic acid perturbation in Panc 03.27 cell line (Tahoe Therapeutics)

Increased expression (100):
- GAPDH (glyceraldehyde-3-phosphate dehydrogenase)
- EFNA5 (ephrin A5)
- MAML2 (mastermind like transcriptional coactivator 2)
- DCBLD2 (discoidin, CUB and LCCL domain containing 2)
- RUNX1 (RUNX family transcription factor 1)
- IMMP2L (inner mitochondrial membrane peptidase subunit 2)
- MUC4 (mucin 4, cell surface associated)
- RAD51B (RAD51 paralog B)
- SVIL (supervillin)
- FNDC3B (fibronectin type III domain containing 3B)
- IL1RAP (interleukin 1 receptor accessory protein)
- SMAD3 (SMAD family member 3)
- PLOD2 (procollagen-lysine,2-oxoglutarate 5-dioxygenase 2)
- MUC16 (mucin 16, cell surface associated)
- ARHGAP26 (Rho GTPase activating protein 26)
- SMYD3 (SET and MYND domain containing 3)
- FHIT (fragile histidine triad diadenosine triphosphatase)
- FOSL1 (FOS like 1, AP-1 transcription factor subunit)
- LPP (LIM domain containing preferred translocation partner in lipoma)
- SAMD12 (sterile alpha motif domain containing 12)
- MACF1 (microtubule actin crosslinking factor 1)
- DLG1 (discs large MAGUK scaffold protein 1)
- SEPTIN9 (septin 9)
- TGM2 (transglutaminase 2)
- EEF1A1 (eukaryotic translation elongation factor 1 alpha 1)
- NRP1 (neuropilin 1)
- ABTB2 (ankyrin repeat and BTB domain containing 2)
- CLMN (calmin)
- NDRG1 (N-myc downstream regulated 1)
- TRIO (trio Rho guanine nucleotide exchange factor)
- ETV6 (ETS variant transcription factor 6)
- ASAP1 (ArfGAP with SH3 domain, ankyrin repeat and PH domain 1)
- EXOC4 (exocyst complex component 4)
- SLC35F3 (solute carrier family 35 member F3)
- MACC1 (MET transcriptional regulator MACC1)
- EGR1 (early growth response 1)
- MT2A (metallothionein 2A)
- NRIP1 (nuclear receptor interacting protein 1)
- OSMR (oncostatin M receptor)
- TBC1D5 (TBC1 domain family member 5)
- TAPBP (TAP binding protein)
- GBE1 (1,4-alpha-glucan branching enzyme 1)
- SMURF2 (SMAD specific E3 ubiquitin protein ligase 2)
- YWHAZ (tyrosine 3-monooxygenase/tryptophan 5-monooxygenase activation protein zeta)
- TRAPPC9 (trafficking protein particle complex subunit 9)
- VPS13B (vacuolar protein sorting 13 homolog B)
- RPL35A (ribosomal protein L35a)
- BCL2L1 (BCL2 like 1)
- PMEPA1 (prostate transmembrane protein, androgen induced 1)
- SYNGAP1 (synaptic Ras GTPase activating protein 1)
- CCNL1 (cyclin L1)
- ATP1A4 (ATPase Na+/K+ transporting subunit alpha 4)
- PTPN14 (protein tyrosine phosphatase non-receptor type 14)
- TANC2 (tetratricopeptide repeat, ankyrin repeat and coiled-coil containing 2)
- MAML3 (mastermind like transcriptional coactivator 3)
- ATXN1 (ataxin 1)
- SPATS2L (spermatogenesis associated serine rich 2 like)
- ITGA3 (integrin subunit alpha 3)
- AFAP1 (actin filament associated protein 1)
- PRELID2 (PRELI domain containing 2)
- EZR (ezrin)
- RPLP1 (ribosomal protein lateral stalk subunit P1)
- BACE2 (beta-secretase 2)
- RORA (RAR related orphan receptor A)
- LAMA4 (laminin subunit alpha 4)
- BICC1 (BicC family RNA binding protein 1)
- ESYT2 (extended synaptotagmin 2)
- ITGA2 (integrin subunit alpha 2)
- ZBTB20 (zinc finger and BTB domain containing 20)
- CNKSR3 (CNKSR family member 3)
- SLTM (SAFB like transcription modulator)
- PICALM (phosphatidylinositol binding clathrin assembly protein)
- MAL2 (mal, T cell differentiation protein 2)
- RPS19 (ribosomal protein S19)
- CD44 (CD44 molecule (IN blood group))
- DOCK1 (dedicator of cytokinesis 1)
- HIVEP3 (HIVEP zinc finger 3)
- DST (dystonin)
- AFDN (afadin, adherens junction formation factor)
- YEATS2 (YEATS domain containing 2)
- PKHD1 (PKHD1 ciliary IPT domain containing fibrocystin/polyductin)
- NFIB (nuclear factor I B)
- STAT1 (signal transducer and activator of transcription 1)
- SHANK2 (SH3 and multiple ankyrin repeat domains 2)
- MX1 (MX dynamin like GTPase 1)
- WWOX (WW domain containing oxidoreductase)
- MPRIP (myosin phosphatase Rho interacting protein)
- ASAP2 (ArfGAP with SH3 domain, ankyrin repeat and PH domain 2)
- PTK2 (protein tyrosine kinase 2)
- VMP1 (vacuole membrane protein 1)
- ST14 (ST14 transmembrane serine protease matriptase)
- PATJ (PATJ crumbs cell polarity complex component)
- KLF7 (KLF transcription factor 7)
- MKI67 (marker of proliferation Ki-67)
- SREK1 (splicing regulatory glutamic acid and lysine rich protein 1)
- FARS2 (phenylalanyl-tRNA synthetase 2, mitochondrial)
- SIPA1L1 (signal induced proliferation associated 1 like 1)
- CDKAL1 (CDKAL1 threonylcarbamoyladenosine tRNA methylthiotransferase)
- MYOF (myoferlin)
- AGAP1 (ArfGAP with GTPase domain, ankyrin repeat and PH domain 1)

Decreased expression (100):
PTMA, TPT1, KRT17, HSP90AB1, UBC, HSPA5, HSP90B1, MYO6, TMSB4X, DSCAM, CANX, RPS27A, TMSB10, CALR, AHNAK, NPM1, LMO7, CALM2, ACTG1, TM4SF1, B2M, DSG2, ARL6IP1, TOP2A, RPL23,
LAMB3, EIF4A2, KDM3A, KRT18, TNFSF10, EMP1, OGA, RAD21, TAF1D, GOLGB1, RPS8, TPM4, KRT7, RAB11FIP1, SPAG9, EEF1G, HLA-B, COPB1, HLA-E, HMGA1, TMF1, TRA2A, EPCAM, PABPC1, PDLIM5,
ERBIN, WSB1, SLC25A36, HERC4, INTS6, RPS24, DHX36, HDLBP, FNBP4, MYL12A, IFIH1, GOLGA4, BZW1, RPS3, KTN1, FXR1, PDIA3, TFG, SF3B2, RBM25, PCBP2, HNRNPA2B1, CTNNA1, HMGB2, FBXO11,
KIF5B, UBR5, MINDY2, EIF1, KLF5, EPS8, CD2AP, RPS6, PAN3, YTHDC1, AP2B1, LDHA, VIM, SOX4, DIS3, H3-3B, PLK2, PPP4R2, JUN, ZCCHC7, FN1, SEC31A, ANKHD1, HLA-C, UGCG
